# MTCH1

Organism: Homo sapiens
Source: CM4AI KOLF21J CRISPRi Gene Perturbation Atlas, Harmonizome

Up-regulated genes (241):
HMGCS2, MEP1A, FABP9, SLC38A6, FAM131C, SYTL4, TGS1, C11orf96, AKAP13, ZDHHC7, EHF, LMX1A, ZNF524, AK5, NIPAL4, SPDEF, CFAP47, SDR42E1, STXBP5, AP3S2, AWAT1, TAF7L, C2orf15, SPMAP1, CD8B,
S100B, C8orf74, EN1, NRG2, SLC22A16, ZNF575, SLC17A8, MBIP, SSTR5, DCST1, DCAF4L1, ITGBL1, MSTN, DENND4C, MAPKAP1, SH3BGRL, LGMN, DRC5, PPP1R3G, OR5AN1, UROC1, PRSS38, NUDT18, ECM2, PRH2,
RALGAPA2, TNNI1, TRIM50, C7, FITM1, OR52P1, LOC124903233, RDH13, FAM78A, NAGA, SMCO1, DEFB123, FAM240A, CYP4B1, TMEM79, DHRS9, VSTM4, CNOT12, EGR2, ARL14EPL, SOSTDC1, PBOV1, EIF3CL, ITGB8, PCDHGB3,
TMEM127, DKK1, ISG20L2, TAS2R1, SULT4A1, ABCB11, DEPDC1B, SGPP1, RHAG, ERVW-1, REN, ADAM2, FANCM, PITX2, ITGAD, EZHIP, SIX6, KRABD5, CYP2A13, NONO, RASA4, RXRA, S100A14, CST11, ABCA4,
RNASE6, RTL1, BAG4, UVSSA, HCRT, OOSP3, MYL4, PTS, NEUROG3, SOX11, TMEM132D, BRWD3, PPP3R1, GDF6, CYSLTR1, MYOZ2, OXER1, CLDN24, C17orf107, TPTE, SLC45A2, PADI1, UNC93A, NEK1, TGFBR3,
TAS2R41, SLC5A5, PHF7, PLK2, KCNA1, ATG13, IL24, OR5B2, TNFRSF19, DIRAS2, PSCA, SRPK3, RGS13, SLITRK1, CNTN5, SLAMF6, PLEKHH2, IRX1, GPR142, KNG1, LYZL4, BTNL2, KLHDC2, C8orf48, KCNJ15,
NUPR1, NKAPL, SPATA31H1, NIBAN1, KALRN, GAST, OR2L2, AKR1B15, EMX2, CD68, COL8A1, SLC25A41, GSTT4, CSRP3, TRIM15, OR52E4, F2RL2, FLT4, SMIM45, ACE2, OR10G3, HUS1B, CD48, IQCF1, UGT2B4,
MMP13, TATDN2, ANKRD40CL, BPNT2, CTXND2, GPR87, GALNT15, COL4A1, TPP2, RFPL3, SUMF1, BARHL2, TBX20, ZBED6, FAM237B, MRLN, MAP2, GRAPL, NKX6-1, PPP1R12A, FGB, ZEB2, PAX2, TRPV5, OR14A16,
NAA38, PRSS54, PPBP, RBBP8NL, NUDCD1, NKPD1, NR5A2, CLEC5A, CLEC4D, CD1C, IL17REL, PLIN1, SRARP, SPSB3, IRAG2, SH3TC1, AXIN2, LHFPL7, OR52N5, SOX12, COL16A1, ART1, GRAP2, PNLIPRP1, DDX17,
KCNA7, TAS1R1, FOXQ1, STRIT1, FSHR, NISCH, HTR3C, MSLN, FAM90A1, PPP1R7, IFNK, OR2AT4, SAMD5, CD300LF, ZBTB3, FBXL7
